Gene set: CPC006 SW948 6H-BRD-K68548958-20.0
Species: Homo sapiens
Database: Enrichr library LINCS L1000 Chem Pert
Set type: genes differentially expressed after treatment with a drug or compound
Resource: https://clue.io/

Up-regulated or higher (90):
CLN3, HEBP1, ATG9A, CD81, FAM234B, MBNL2, AP1M2, APEH, HIPK2, ITGA6, CRBN, ERLIN1, CAPZA2, PMM2, IL16, SYNGR3, MELK, HAVCR1, ASRGL1, DNAI2, DTNA, LOX, ASB4, ANXA2P1, DICER1,
AKAP9, ADRA1A, ACAA2, ZKSCAN5, CCKAR, DAP, CARMIL1, CCND2, CLU, KBTBD2, CEP97, ARHGEF16, OPRM1, ALDOB, XYLB, TMT1A, C11ORF48, ERG, AASS, MIS18A, TMEM258, ATP2B2, APOE, ADCY2, BTK,
EP300, PTK2B, HSP90B1, ITGA5, BTNL2, CEP68, CDC40, WASHC3, ENSA, LYRM1, RITA1, POLD4, MIA2, IL17RC, ITGA2B, EDEM3, PLPBP, NUP214, POLG2, INVS, HLTF, LAMB4, DDX28, PNLIPRP2, CDHR1,
C5, SLC26A1, DTL, ANKRD12, LOXL1, IER3IP1, AURKA, CREB1, EDEM2, MAP2K4, ERGIC3, ESR1, CDV3, HLF, CREB3L1

Down-regulated or lower (30):
AP3S2 COPS7B ZNF512B TNFRSF4 CNTNAP1 PUM2 AQP4 ADCY2 BEX4 EDDM3B LLPH DYNLL1 ZMYM2 HSPA1A SLC2A6 APOC4 ERBB3 SPAG7 YRDC EIF1 ABCF3 AKR1C1 APBB2 ASGR2 XBP1
REEP4 COPS8 HOMER3 POP4 ASPH
